Organism: Homo sapiens
Source: CM4AI KOLF21J CRISPRi Gene Perturbation Atlas, Harmonizome

Up-regulated genes (228):
ABCC3, ADAM2, ADGRG3, AKR1B15, ANKRD52, ANKRD62, ANXA2R, APOA1, APOA5, ARHGAP40, ARSH, ASB14, ASCL5, ASPDH, ATOH1, ATP13A4, ATP8B1, AWAT1, BEX2, C15orf62, C1QL2, C1QTNF9B, C3orf22, CATSPER3, CATSPERH,
CCDC27, CFAP99, CFHR5, CIMAP1D, CKM, CLEC4G, CLEC5A, COMP, CPLANE1, CPZ, CRB1, CSRP3, CTXND2, CWC22, CX3CR1, CXorf58, CYP4F12, DDX4, DEFB134, DEPP1, DNAH12, DNAJC22, DND1, DRC5, DRC7,
EEF2, EGFL8, EPGN, ERVW-1, ETV2, EVI2A, EXOC3L1, FAM124A, FAM216A, FAM216B, FAM229A, FAM237A, FAM240C, FAM90A1, FAU, FCGR2A, FGF9, FHOD1, FKBP1C, FNDC9, FSTL3, GATA1, GBP3, GGACT, GJC2,
GLOD5, GLRX5, GLT6D1, GLYATL1B, GMNC, GNL1, GOLGA6B, GPR150, GPR151, GPR55, GUCY2C, H2BK1, H3-5, H3-7, HIVEP2, HMGN1, HPCA, HTR3E, IFT57, IHO1, IL32, IMPG2, ITGA10, ITGA11, ITIH2,
JMY, KCNA6, KISS1, KLK3, LCP2, LRTM3, LTB4R2, LTC4S, LVRN, LY6L, LY9, LZTS3, MARK3, MAS1, MDFIC, MEIKIN, MEIOB, MIIP, MLANA, MORC1, MRC1, MRGPRF, MUC20, MYLK2, MYO1A,
MZB1, NAT8, NDRG1, NHERF4, NOXA1, NPHS2, NPIPB9, NR2C1, NTRK1, NUDT12, OPN1SW, OPRL1, OR8D4, P2RY6, PARP3, PBOV1, PCDH12, PCDHA11, PCDHA13, PCDHGA2, PDILT, PHOX2A, PIP4K2B, PMS1, PNLIPRP1,
PRB4, PRDM7, PRPF40B, PRPH, PRR18, PTGS1, PTPN20, PTPRB, PTPRG, PYHIN1, QRFP, RASAL1, RGPD4, RGS8, RNASE11, RORC, RPEL1, RPL13A, RUNX3, S100A14, S100B, SCML4, SERPINB5, SERPINB8, SH3TC1,
SHISA5, SIKE1, SLC22A11, SLC22A24, SLC25A22, SLC25A34, SLC36A3, SLC38A3, SLC39A5, SLC6A4, SPAAR, SPATA22, SPDEF, SPDYE11, SPMAP1, SULT1C4, SYTL2, TACR2, TAFA1, TAS2R10, TBC1D24, TBCCD1, TEX13B, TEX29, TGM1,
THPO, THSD8, TM4SF19, TMED7, TMEM170A, TMEM179, TMEM201, TMEM225B, TMPRSS3, TNIP3, TOPAZ1, TRAF3IP3, TRARG1, TSPAN19, TWF2, UBE3B, UCP1, WDR59, XCL1, XYLT1, ZBED3, ZDHHC19, ZMYND15, ZNF146, ZNF37A,
ZNF467, ZNF728, ZNHIT1

Silenced gene: NUDT14
